Gene set: AD-02-XI19_10uM
Species: Homo sapiens
Database: Harmonizome dataset NIBR DRUG-seq U2OS MoA Box Gene Expression Profiles
Description: Dose=10uM, 1-[4-(Dimethylamino)phenyl]-3-(1,5-naphthyridin-4-yl)urea, Orexin 1 receptor antagonist targeting HCRT (Novartis, 9821207)
Link: https://pubchem.ncbi.nlm.nih.gov/compound/9821207
Set type: drug perturbation
Association: gene-drug perturbation associations by differential expression of gene following drug perturbation
Measurement: gene expression by RNA-seq

Increased expression (6):
PPDPF, NT5DC2, MYL12B, KRT17, KRT81, TIMP1

Decreased expression (45):
ATP5F1C, ISCA2, TMEM37, RRM2, RFC4, MOB1A, ZSCAN2, RAB7A, MECR, MTFR1L, BID, LDHA, DHX15, SAFB2, PAIP2, JPT1, STMN1, PUM1, GPBP1, NCBP1, ACBD6, DHRS2, TOMM5, DPH2, PIGC,
MRPL21, IGBP1, HSPB8, WDR45, TRIM26, WDR26, PDPR, SLC50A1, RBMX2, ELMOD3, ARG2, PARL, DPH5, MAPK8IP1, SIKE1, CERS2, GOSR2, WDR6, DOK1, SYDE1
